Gene list: BRD-K13580623_-666_HEPG2_6.0_h_10.0_um
Species: Homo sapiens
Database: Harmonizome dataset LINCS L1000 CMAP Signatures of Differentially Expressed Genes for Small Molecules
Set type: small molecule perturbation
Association: gene-small molecule associations by differential expression of gene following small molecule perturbation
Measurement: gene expression by L1000 assay

Increased expression (41):
1060P11.3 ADAM9 C1QA C1QB CAV2 CD24 CD9 CRABP2 CX3CR1 DENND1B EIF5 EPN2 FBXL12 FXYD6 GALNT3 GNAS GPM6A HOPX HPGD IGF1 ITGA3 LAPTM5 LMO3 LOC100505650 LPAR6
MATN2 MMP2 MYOF PAPSS2 PEA15 PSMD2 PTPRE RAB31 RGCC SCGB2A1 SCNN1A SPARCL1 STON1 UCP2 WT1 XIST

Decreased expression (40):
- ADH5 (alcohol dehydrogenase 5 (class III), chi polypeptide)
- ARPP19 (cAMP regulated phosphoprotein 19)
- ATP6V0E1 (ATPase H+ transporting V0 subunit e1)
- BDH2 (3-hydroxybutyrate dehydrogenase 2)
- BEX1 (brain expressed X-linked 1)
- CHSY1 (chondroitin sulfate synthase 1)
- CXCL12 (C-X-C motif chemokine ligand 12)
- DKK1 (dickkopf Wnt signaling pathway inhibitor 1)
- EIF1AY (eukaryotic translation initiation factor 1A Y-linked)
- FGF13 (fibroblast growth factor 13)
- FGFR3 (fibroblast growth factor receptor 3)
- FKBP11 (FKBP prolyl isomerase 11)
- FOLR1 (folate receptor alpha)
- HSD17B11 (hydroxysteroid 17-beta dehydrogenase 11)
- IRS2 (insulin receptor substrate 2)
- KDM5D (lysine demethylase 5D)
- LAMC1 (laminin subunit gamma 1)
- LAMP5 (lysosome associated membrane protein 5)
- MAP4K4 (mitogen-activated protein kinase kinase kinase kinase 4)
- NPY (neuropeptide Y)
- NPY1R (neuropeptide Y receptor Y1)
- NR2F2 (nuclear receptor subfamily 2 group F member 2)
- PIK3C2B (phosphatidylinositol-4-phosphate 3-kinase catalytic subunit type 2 beta)
- PPM1H (protein phosphatase, Mg2+/Mn2+ dependent 1H)
- QDPR (quinoid dihydropteridine reductase)
- RPL37A (ribosomal protein L37a)
- RPS11 (ribosomal protein S11)
- RRP12 (ribosomal RNA processing 12 homolog)
- SERPINE1 (serpin family E member 1)
- SLC19A2 (solute carrier family 19 member 2)
- SLC25A14 (solute carrier family 25 member 14)
- SLC27A2 (solute carrier family 27 member 2)
- SNCA (synuclein alpha)
- STC2 (stanniocalcin 2)
- STOM (stomatin)
- TBC1D4 (TBC1 domain family member 4)
- TCN1 (transcobalamin 1)
- TJP2 (tight junction protein 2)
- TUBA1A (tubulin alpha 1a)
- UGCG (UDP-glucose ceramide glucosyltransferase)
